Gene list: Perturb_13920_KD_HNRNPK_SRP312616
Species: Homo sapiens
Database: Harmonizome dataset PerturbAtlas Signatures of Differentially Expressed Genes for Gene Perturbations
Description: KD perturbation targeting HNRNPK in neuroblastoma cell SH-SY5Y cell line (Study accession: SRP312616) (PerturbAtlas)
Set type: gene perturbation
Association: gene-gene perturbation associations by differential expression of gene A following perturbation of gene B
Measurement: gene expression by RNA-seq

Increased expression (100):
- TNFAIP2 (TNF alpha induced protein 2)
- INSM2 (INSM transcriptional repressor 2)
- SPAM1 (sperm adhesion molecule 1)
- IKBKE (inhibitor of nuclear factor kappa B kinase subunit epsilon)
- SACK1H (scaffolding CK1 anchoring protein H)
- ADAMTS9 (ADAM metallopeptidase with thrombospondin type 1 motif 9)
- RENBP (renin binding protein)
- NFE2L3 (NFE2 like bZIP transcription factor 3)
- ABCC3 (ATP binding cassette subfamily C member 3)
- ENPP4 (ectonucleotide pyrophosphatase/phosphodiesterase 4)
- ENPP2 (ectonucleotide pyrophosphatase/phosphodiesterase 2)
- TMEM151B (transmembrane protein 151B)
- UNC13D (unc-13 homolog D)
- RIPOR3 (RIPOR family member 3)
- GPR27 (G protein-coupled receptor 27)
- CARTPT (CART prepropeptide)
- PLD5 (phospholipase D family member 5)
- DOCK3 (dedicator of cytokinesis 3)
- NEU4 (neuraminidase 4)
- NFAM1 (NFAT activating protein with ITAM motif 1)
- CHGA (chromogranin A)
- CHGB (chromogranin B)
- RCSD1 (RCSD domain containing 1)
- CCL2 (C-C motif chemokine ligand 2)
- PLEKHG4 (pleckstrin homology and RhoGEF domain containing G4)
- BLACAT1 (BLACAT1 overlapping LEMD1 locus)
- CGNL1 (cingulin like 1)
- NR0B1 (nuclear receptor subfamily 0 group B member 1)
- ASIC4 (acid sensing ion channel subunit family member 4)
- GPSM3 (G protein signaling modulator 3)
- VSIG2 (V-set and immunoglobulin domain containing 2)
- CMKLR1 (chemerin chemokine-like receptor 1)
- TSPAN8 (tetraspanin 8)
- UNC5CL (unc-5 family C-terminal like)
- CLDN15 (claudin 15)
- NFASC (neurofascin)
- PIK3AP1 (phosphoinositide-3-kinase adaptor protein 1)
- PLEKHA6 (pleckstrin homology domain containing A6)
- RERG (RAS like estrogen regulated growth inhibitor)
- CADPS (calcium dependent secretion activator)
- ATG2A (autophagy related 2A)
- PRLHR (prolactin releasing hormone receptor)
- ABTB3 (ankyrin repeat and BTB domain containing 3)
- PCOLCE (procollagen C-endopeptidase enhancer)
- NCAN (neurocan)
- LTBP1 (latent transforming growth factor beta binding protein 1)
- IRF6 (interferon regulatory factor 6)
- FAR2 (fatty acyl-CoA reductase 2)
- GFUS (GDP-L-fucose synthase)
- RAG2 (recombination activating 2)
- PHOX2A (paired like homeobox 2A)
- TRIM58 (tripartite motif containing 58)
- KDM8 (lysine demethylase 8 (putative))
- PKDREJ (polycystin family receptor for egg jelly)
- SLC6A17 (solute carrier family 6 member 17)
- SLC32A1 (solute carrier family 32 member 1)
- AQP5 (aquaporin 5)
- ZFTA (zinc finger translocation associated)
- HVCN1 (hydrogen voltage gated channel 1)
- KRT8 (keratin 8)
- ELN (elastin)
- ST6GAL2 (ST6 beta-galactoside alpha-2,6-sialyltransferase 2)
- SYNPO (synaptopodin)
- SPRED3 (sprouty related EVH1 domain containing 3)
- SLC18A1 (solute carrier family 18 member A1)
- GPC3 (glypican 3)
- DCN (decorin)
- DCX (doublecortin)
- PLCD4 (phospholipase C delta 4)
- DEXI (Dexi homolog)
- ATP10D (ATPase phospholipid transporting 10D (putative))
- GPR68 (G protein-coupled receptor 68)
- CYP3A5 (cytochrome P450 family 3 subfamily A member 5)
- VSTM4 (V-set and transmembrane domain containing 4)
- FAM174B (family with sequence similarity 174 member B)
- NAV2 (neuron navigator 2)
- LHX1 (LIM homeobox 1)
- GRIN2C (glutamate ionotropic receptor NMDA type subunit 2C)
- NT5E (5'-nucleotidase ecto)
- INSYN1 (inhibitory synaptic factor 1)
- CCDC9B (coiled-coil domain containing 9B)
- CDKN1A (cyclin dependent kinase inhibitor 1A)
- S100A4 (S100 calcium binding protein A4)
- ACVRL1 (activin A receptor like type 1)
- CYTL1 (cytokine like 1)
- TNFRSF9 (TNF receptor superfamily member 9)
- DGKG (diacylglycerol kinase gamma)
- DGKB (diacylglycerol kinase beta)
- BTBD19 (BTB domain containing 19)
- SERTM2 (serine rich and transmembrane domain containing 2)
- TIMP3 (TIMP metallopeptidase inhibitor 3)
- LAMP5 (lysosome associated membrane protein 5)
- TNS2 (tensin 2)
- PRCP (prolylcarboxypeptidase)
- POPDC2 (popeye domain cAMP effector 2)
- SPARC (secreted protein acidic and cysteine rich)
- AMPD3 (adenosine monophosphate deaminase 3)
- PIEZO2 (piezo type mechanosensitive ion channel component 2)
- DHRS2 (dehydrogenase/reductase 2)
- BIRC3 (baculoviral IAP repeat containing 3)

Decreased expression (100):
CPLX1 PTGER2 TFB1M FDPS ARHGAP33 EDEM1 PACS1 TXNDC5 AKR1C3 LRRTM1 ATF5 PCDH7 PHPT1 FAM216A NT5M RUMY4 SEC24D NUDT18 DTNB OXCT1 EVL USP25 YARS1 NAAA FARP1
ECI1 SEMA3D LTK TBC1D8 TAF12 LAMA4 GPCPD1 CTH LRP11 MVD BTAF1 ADCYAP1R1 KHDRBS3 HABP4 DOT1L IFI27L1 PPP2R5A FIGN AKNA ATP5F1D HSD17B7 DPM3 REST PCYT2 KIAA1958
MPLKIP SMAD9 ENDOG SMIM45 HSD17B6 WWC2 DDIT3 MCCC1 H6PD HSPA4L NCOA7 NDE1 RELN FDFT1 IL15 GNG4 LSS DCAKD MMP17 NRG1 RUMY2 RUMY1 DEAF1 PRSS27 TRIB3
RAVER2 ARHGEF28 ABCD2 MXD3 USO1 MECR SLC5A3 NHS ATP5MC1 HACD1 UIMC1 BTBD2 SLC4A7 AK7 ATG10 BBLN PTPN13 MAST2 STMN4 TMEM120A SYT1 PRKAB2 CRY2 LBH SLC25A37
